Organism: Homo sapiens
Source: Enrichr library LINCS L1000 Chem Pert Consensus Sigs
Set type: genes differentially expressed after treatment with a drug or compound
Resource: https://maayanlab.cloud/sigcom-lincs/#/Download

Up-regulated or higher (246):
STAT6, PNPLA3, MGLL, FDPS, CCNG2, EPS15, GREM1, RGS13, SHISAL1, DAAM1, LYZ, LAMB3, GSDME, LDLR, CLDN8, MVD, CCL20, TRIM38, PCGF2, SYNE2, CTSK, DPYSL2, TFRC, GALNT12, CARMIL1,
MMP11, BHLHE41, TIMP3, PHGDH, NTRK2, RGS1, TMEM135, COLEC12, GABRE, NEU1, ACOX2, PANK3, FADS1, QPRT, FAR2, PDLIM4, SRC, MEP1A, KLK7, ALDOC, STXBP1, FBN2, WASHC4, NPY, GYPC,
VCAM1, MREG, ACP5, HERPUD1, ZNF185, KDELR3, CEMIP, DHRS2, PEPD, LIPA, SAMD4A, HMGCR, FASN, BTK, STX7, TMT1A, PLAU, ABCC3, COMP, CYP51A1, TBC1D8B, PAGE4, LSS, MSMO1, DPP4,
TRAF3IP2, CCL22, GSPT2, IGF2BP3, TM7SF2, PENK, RRAGC, CETN2, POLE2, NT5E, DAB2, AOC1, ENO2, CDR2, TFF1, ACAT2, LHFPL2, IFNGR2, SORBS3, GRB7, MCUB, KRT81, HNMT, SLC1A1, NME4,
FABP7, GAS1, S100A7, MMP1, SLC38A6, RTN2, FCGRT, NMI, FBXL12, GMPR, SLC4A4, ANPEP, FABP5, TUBA1A, CD52, SLC16A6, PMP22, COL11A1, LGALS2, EMP3, ZBTB18, NEFH, SFRP1, PLIN3, FZD7,
ERG28, HSD17B7, MTHFD2, ANKRD28, IL17RB, CHN1, UST, TNFAIP8, CYP4B1, LGALS1, FADS2, ACLY, HSD17B12, DAPK1, RHOQ, SLC17A5, DAXX, RHOC, EIF1AY, EPS8, SPP1, DHCR7, EBP, PPP3CA, ACSL3,
SC5D, EMP2, EDEM1, TRAPPC3, NSDHL, PMEL, CEACAM5, SLC39A4, TAOK3, RUBCNL, PTN, INSIG2, SLC43A3, CAST, REG1A, KIAA0753, ELOVL6, KCNN4, DOK5, PHLDA2, OSBPL8, SQLE, RASA4, MME, CHMP4A,
PSMB8, ATP2B1, CRIP1, SLC25A1, CAPG, GPC3, ALOX5, AKR7A2, CDK2, RAMP1, LPIN1, ABCC4, NCF4, FAP, NUPR1, KCNN2, PRKCA, FST, SCD, DHCR24, TRIB3, TIMM9, KLF6, REG1B, HEPH,
KRT20, PI3, SOX9, INHBA, CD1C, RPS4Y1, CDK14, APOLD1, EPYC, FDFT1, MTMR11, MCOLN1, HMG20B, ARMCX1, CST6, BBOX1, DRAM1, SLC7A11, MFSD12, IDH1, INSIG1, CHN2, TYRP1, ACACA, GMFB,
CRYBG1, HCK, KLK6, RDH11, COL10A1, TMEM97, ALDH4A1, TNC, LRRC15, BLVRB, DDIT4, SREBF2, IDI1, GAS6, MMP19, HMGCS1, ALOX15B, SMYD3, ATF3, DPEP1, TM4SF1

Down-regulated or lower (247):
SLPI, SCGB2A1, DEFA4, PSMD5, ABCA8, NDUFA8, CASP10, MSX1, C7, TGFB1, AKR1C3, IL13RA2, MGP, RCN2, EDN1, APMAP, CYBA, TCIM, PON3, SLC26A2, ADH1B, MXRA7, ERMP1, PDGFD, ENC1,
TLR4, GIMAP6, SPIN1, RNASE3, MTUS1, NCSTN, LAPTM5, BCHE, GZMB, COL6A1, FNBP1, MCCC2, PIAS3, ALG8, SLIT2, SCGN, UCP2, PRDX2, SIK1, RNASE2, TNFRSF21, ID1, FEZ1, AMOTL2, EPHX1,
PLS3, ENPP4, REXO2, APOD, ADGRF5, CLU, PFKFB3, KRT18, ELANE, IGFBP5, PPIF, FXYD6, NUAK1, AKR1C2, PRTN3, ORM1, SOX17, PER1, DLX2, HP, C6, ITGAM, GGH, KDR, PLPP1,
PLAAT1, GUCY1A1, FOXG1, AKR1C1, TXNDC9, VPS72, CTPS1, EFHD1, BSCL2, SERPINA7, HAMP, TFAP2A, PSMD2, HMGCS2, PFN2, DPAGT1, VWF, PTGER4, G0S2, HLA-DQA1, S100A8, AQP3, CP, EPHA3, MYH11,
DPYD, CEACAM8, CRHBP, TOR1A, MECOM, PALMD, GABARAPL1, IL33, CD302, PGF, VTCN1, RGS4, CLEC2B, EIF5, FOXC1, CALM3, TRPA1, NR4A2, ABCG1, RGCC, GNLY, TAX1BP3, BRD2, ABCA2, ZBTB38,
PIGK, STK10, NRN1, GEM, ARPC5L, ASRGL1, ADA2, PDIA3, PTS, CCND2, ALDH1A1, SNAI2, ANXA10, GNAI1, PPP2R1B, CFD, RGS5, CPD, CCDC86, TSPAN13, MBP, AMPD3, RNF167, HLTF, FOXA1,
CD8A, GSTA1, PPIB, CEP70, CXCL9, PSMB6, DEFB1, PRF1, PCLO, IDO1, MRPL9, ENG, NOP2, LGALS3BP, CD14, CA2, CRP, CSNK1D, TSPAN12, GOLM1, MYCBP, CFH, PDE8A, GYG1, STC1,
ADGRL2, PNMA8A, NKG7, SEC14L1, TUBA4A, ITGA4, AUTS2, FABP4, CDC25B, RIDA, FAM120A, PPP1R11, PLAAT4, ZW10, RBBP8, PODXL, RAB14, BGN, THBD, CXCL10, GIMAP4, TFPI2, PRPF8, ARHGDIB, JAG1,
PTGIS, ABCA1, GZMH, DACH1, TENT5C, CYP1A1, SF1, RPA3, SERPING1, SUPV3L1, ADAM28, RCAN2, HYOU1, F2RL1, ACTB, G3BP1, CTSV, ETS1, NCALD, TDO2, S100P, TSPAN5, CX3CR1, PRPF4, PTCH1,
SH3BP4, SMC2, GNAS, RAPGEF4, RHOBTB3, SRPRA, PIK3R1, FMO2, ADH1C, RAD23B, LRRC17, HGF, JMJD6, GJA1, FGF9, CST7, PLK2, CADM1, JAG2, RAP1GAP2, ARG1, HSPA5

Gene list: Erythromycin-Estolate
